Gene list: CPC009 HEPG2 6H-BRD-K13580623-10.0
Species: Homo sapiens
Database: Enrichr library LINCS L1000 Chem Pert
Set type: genes differentially expressed after treatment with a drug or compound
Resource: https://clue.io/

Up-regulated or higher (40):
- CCNB1 (cyclin B1)
- TJAP1 (tight junction associated protein 1)
- ADAMTS8 (ADAM metallopeptidase with thrombospondin type 1 motif 8)
- KXD1 (KxDL motif containing 1)
- BRD3OS (BRD3 opposite strand)
- CLEC1B (C-type lectin domain family 1 member B)
- CDC14B (cell division cycle 14B)
- GABPB1 (GA binding protein transcription factor subunit beta 1)
- ABR (ABR activator of RhoGEF and GTPase)
- ADCY9 (adenylate cyclase 9)
- DSN1 (DSN1 component of MIS12 kinetochore complex)
- ETAA1 (ETAA1 activator of ATR kinase)
- TBC1D1 (TBC1 domain family member 1)
- RFC2 (replication factor C subunit 2)
- XRCC4 (X-ray repair cross complementing 4)
- KAT8 (lysine acetyltransferase 8)
- TADA3 (transcriptional adaptor 3)
- SYTL2 (synaptotagmin like 2)
- KDM3A (lysine demethylase 3A)
- TAPBPL (TAP binding protein like)
- KDELR2 (KDEL endoplasmic reticulum protein retention receptor 2)
- IDS (iduronate 2-sulfatase)
- KIF18B (kinesin family member 18B)
- HAVCR1 (hepatitis A virus cellular receptor 1)
- CD24 (CD24 molecule)
- ZNF10 (zinc finger protein 10)
- CALCRL (calcitonin receptor like receptor)
- HTR5A (5-hydroxytryptamine receptor 5A)
- IGHM (immunoglobulin heavy constant mu)
- LHX1 (LIM homeobox 1)
- ENPP1 (ectonucleotide pyrophosphatase/phosphodiesterase 1)
- HSPG2 (heparan sulfate proteoglycan 2)
- IL17RC (interleukin 17 receptor C)
- RASA1 (RAS p21 protein activator 1)
- PLEKHH3 (pleckstrin homology, MyTH4 and FERM domain containing H3)
- LMX1B (LIM homeobox transcription factor 1 beta)
- ADAM17 (ADAM metallopeptidase domain 17)
- DTNA (dystrobrevin alpha)
- NR3C1 (nuclear receptor subfamily 3 group C member 1)
- PRR14 (proline rich 14)

Down-regulated or lower (49):
PGRMC1, HCG4, SPEN, EBF2, ATXN7L1, BCAT1, GFPT1, ADGRB1, APOC4, ACBD3, APOA1, DHRS2, CYB5B, CD7, GM2A, ABLIM1, WDR26, ATG12, CAPRIN1, DPYD, IDH2, RAB27A, CAPRIN2, CD6, ZNHIT6,
PUM2, FBLN1, BBLN, FGA, GDI2, BRCA2, ADAMTS2, ZSCAN12, ZYX, ZNF79, CIB2, PLSCR1, ARHGAP25, BAHD1, ATP9A, CPNE3, CASP6, SLC5A6, CAPN1, FDPS, ADCY2, CAPN9, DSCR4, ILK
